# AE-37-MC27_0.1uM

Organism: Homo sapiens
Source: Harmonizome dataset NIBR DRUG-seq U2OS MoA Box Gene Expression Profiles
Set type: drug perturbation
Association: gene-drug perturbation associations by differential expression of gene following drug perturbation
Measurement: gene expression by RNA-seq

Dose=0.1uM, Tamoxifen, Selective Estrogen Receptor Modulator (SERM) targeting ESR1, ESR2, EBP (Novartis, 2733526)

Increased expression (5):
- EIF3K (eukaryotic translation initiation factor 3 subunit K)
- RPLP2 (ribosomal protein lateral stalk subunit P2)
- KRT18 (keratin 18)
- OSGEP (O-sialoglycoprotein endopeptidase)
- BLVRB (biliverdin reductase B)

Decreased expression (2):
- HNRNPA2B1 (heterogeneous nuclear ribonucleoprotein A2/B1)
- TXNRD1 (thioredoxin reductase 1)

Link: https://pubchem.ncbi.nlm.nih.gov/compound/2733526
